Organism: Homo sapiens
Source: Enrichr library LINCS L1000 Chem Pert
Set type: genes differentially expressed after treatment with a drug or compound
Resource: https://clue.io/

Up-regulated or higher (85):
SLC2A10, IL13RA1, AZGP1, ZBED2, GAS1, GSTT1, TIMM17B, PDLIM1, C14orf132, TP53, RHOV, GPRC5A, PTGS1, COLEC12, SMYD3, ID4, OLFML3, TIPARP, PRAF2, ASS1, MXRA5, STAT6, CFH, SPON1, SQLE,
ADIRF, TBX3, THBS2, MAGED1, ECM1, NIPSNAP1, BZW2, CLIC5, CFB, MAPT, MTSS1, MEIS1, BEX4, HMGCS1, ANKRD10, GAS6, R3HDM2, RHOBTB3, CAVIN3, LDLR, SULF1, EGFL6, TMEM164, FZD7, SFTPC,
RARRES2, TMSB15A, CYP1A1, SULT1A1, PAPSS2, FIS1, APOD, SCNN1A, BBLN, RNF128, HMGCR, IGFBP2, SERF2, NUPR1, EMP1, GOLM1, MSMO1, CD55, COL5A2, CDKN1B, FN1, MT1E, WFDC2, BEX1, CRYBG1,
TST, SVIL, ALDOA, TSPAN31, FXYD3, MXI1, ORAI3, INPP5F, IRS2, MOK

Down-regulated or lower (57):
- AMIGO2 (adhesion molecule with Ig like domain 2)
- AQP3 (aquaporin 3 (Gill blood group))
- ARHGDIA (Rho GDP dissociation inhibitor alpha)
- AUTS2 (activator of transcription and developmental regulator AUTS2)
- C6orf62 (chromosome 6 open reading frame 62)
- CA12 (carbonic anhydrase 12)
- CCT2 (chaperonin containing TCP1 subunit 2)
- CDC25A (cell division cycle 25A)
- CDC42EP4 (CDC42 effector protein 4)
- CSGALNACT1 (chondroitin sulfate N-acetylgalactosaminyltransferase 1)
- CSRP2 (cysteine and glycine rich protein 2)
- CYTIP (cytohesin 1 interacting protein)
- DNAJB6 (DnaJ heat shock protein family (Hsp40) member B6)
- EPHA3 (EPH receptor A3)
- GCLM (glutamate-cysteine ligase modifier subunit)
- GRWD1 (glutamate rich WD repeat containing 1)
- HEY1 (hes related family bHLH transcription factor with YRPW motif 1)
- HMGCS2 (3-hydroxy-3-methylglutaryl-CoA synthase 2)
- HPRT1 (hypoxanthine phosphoribosyltransferase 1)
- HSPA13 (heat shock protein family A (Hsp70) member 13)
- HSPD1 (heat shock protein family D (Hsp60) member 1)
- HSPH1 (heat shock protein family H (Hsp110) member 1)
- ID3 (inhibitor of DNA binding 3)
- IGHM (immunoglobulin heavy constant mu)
- IGKC (immunoglobulin kappa constant)
- IGL (immunoglobulin lambda locus)
- ITGB1BP1 (integrin subunit beta 1 binding protein 1)
- JCHAIN (joining chain of multimeric IgA and IgM)
- KRT17 (keratin 17)
- KRT6B (keratin 6B)
- KRT7 (keratin 7)
- LTF (lactotransferrin)
- MARCKS (myristoylated alanine rich protein kinase C substrate)
- MFAP3L (microfibril associated protein 3 like)
- MLLT11 (MLLT11 transcription factor 7 cofactor)
- MMP9 (matrix metallopeptidase 9)
- PCNA (proliferating cell nuclear antigen)
- PER2 (period circadian regulator 2)
- PLBD1 (phospholipase B domain containing 1)
- PRKACB (protein kinase cAMP-activated catalytic subunit beta)
- PTGDS (prostaglandin D2 synthase)
- QKI (QKI, KH domain containing RNA binding)
- RAD23B (RAD23 nucleotide excision repair protein B)
- S100A7 (S100 calcium binding protein A7)
- S100A8 (S100 calcium binding protein A8)
- S100A9 (S100 calcium binding protein A9)
- S100P (S100 calcium binding protein P)
- SDC1 (syndecan 1)
- SERBP1 (SERPINE1 mRNA binding protein 1)
- SIK1 (salt inducible kinase 1)
- SLC16A3 (solute carrier family 16 member 3)
- SLC7A5 (solute carrier family 7 member 5)
- SRGN (serglycin)
- TCN1 (transcobalamin 1)
- TYMS (thymidylate synthetase)
- VDAC1 (voltage dependent anion channel 1)
- VLDLR (very low density lipoprotein receptor)

Set: LJP009 A375 24H-GSK-2334470-10
